Organism: Mus musculus
Source: Enrichr library TF Perturbations Followed by Expression
Set type: genes differentially expressed after knockdown, knockout, mutation or overexpression of the named gene
Resource: http://www.ncbi.nlm.nih.gov/geo/

Up-regulated or higher (378):
Asah1, Ppp1cc, Nsmce4a, Eif4a2, Btf3, Kansl2, Hif1a, Ywhaz, Rac1, Atp5if1, Higd2a, Bcat1, Ubl3, Chuk, Timm23, Ect2, Slc39a4, Zfp36l1, Elovl5, Macf1, Morf4l1, Gadd45a, Klf9, Rbbp7, Smdt1,
Atf4, Idh2, Ndufb8, Marchf5, Elovl6, Eed, Vps28, H3f3b, Rbpj, Usp9x, H3c11, Eif1, Huwe1, Ap3b1, Plxna3, Sparc, Azin1, Sqstm1, Ppm1a, Eif3l, Eif2s1, Tfcp2l1, Plk2, Cox6c, Pcolce,
Ndufs1, Cdc20, Nomo1, Cdk9, Actr10, Rnf7, Etfa, Sin3a, F2rl1, Clic4, Ndufc1, Sema4b, Sdhb, Spp1, H2ax, Ei24, Psma3, Bcap31, Cul2, Cks2, Lrwd1, Ptp4a2, Pdia3, Kdm3a, Fermt2,
Pros1, Ywhah, Tm9sf2, Cd81, Tgif1, Marchf6, Klf4, Gtse1, Etv4, Asns, Perp, Hnrnph1, Golm1, Rad21, Fth1, Acaa2, Unc50, Upp1, Ndufa2, Sp3, Adprh, Psmd14, Stmn1, Sptlc1, Utp20,
Srsf2, Ube2d3, Pdk1, Mtf2, Ckap2, Smad7, Ppp4c, Mrps14, Atp5po, Csnk1a1, Ago2, Kdm3b, Glo1, Ccnb2, Eif2s2, Ppp1r15b, Atf1, Pnp, Gh, Glud1, Tmem223, Ubc, Smc2, Lrrc59, Ctsb,
Nasp, Uqcrc1, Apex1, Idh3g, Klf5, Psph, Zmat3, Paip2b, Anln, Ngrn, Eng, Qrich1, Nckap1, G3bp2, Mrpl4, Kdelr1, Tmem131, Sec16a, Arpc2, Hmgcs1, Sec13, H1f0, Sox2, Cpne1, Slc25a20,
Hax1, Dppa2, Col4a1, Emp1, Kif22, Ubr4, Psmb6, Noct, Rpl21, Ctnna1, Mkrn1, Cox6b2, Usp34, Gnai3, Srsf11, Calu, Txnrd1, Cdk1, Coa3, Pcbp2, Usp4, Prkar1a, F2r, Wdr5, Mpdu1,
Mprip, Rmnd5a, Mrpl51, Dhrsx, Sfr1, Hdac6, Usp48, Xpo1, Rsrp1, Tm7sf3, Arih2, Nid2, Brox, Nipsnap2, Ndfip1, Gars1, Atl2, Napsa, Glrx3, Rps4x, Polr2a, Cox5b, Top2a, Btg2, Hspa9,
Phlda2, Sidt2, Snrpc, Senp3, Ppp2r5a, Sall4, Mrps26, Parp1, Dynll1, Ndufb5, Ckap4, Hypk, Sqle, Ptma, Dcaf1, Cd9, Id1, Bax, Trim25, Pcbp1, Wnk1, Hspa4, Gstp1, Rab5a, Ythdf1,
Pdhb, Tbrg1, Sar1a, Frrs1, Kpnb1, Ndufv1, Fcf1, Sec24c, Eif6, Qars1, Nherf1, Rnf4, Ppic, Pkp4, Sun1, Akirin2, Plrg1, Slc7a3, Ube2s, Ltbp4, Eif3c, Rab9, G3bp1, Nbr1, Nr0b1,
Rrs1, Jarid2, Impdh2, B9d1, Hck, Ndufs5, Sinhcaf, Cks1b, Dhx16, Blmh, Ipo5, Slc7a7, Txnl4a, Akr1a1, Timm17b, Fn1, Rpl10a, Mapk6, Zfr, Cops3, Ddx5, Ndufv2, Pdgfa, H2az2, Ndufa9,
Psmd8, Ssr2, Gja1, Serinc3, Gdf3, Cdkn1c, Dlgap5, Nedd4, Tmed10, Sp1, Nodal, Mpp1, Cyth2, Slc6a8, Eif3g, Eif4a3, Arf1, Cmtm7, Hnrnpd, Mrpl13, Zmiz2, Tubb2a, Calm1, Pdha1, Pltp,
Atp5f1a, Pou5f1, Psmd4, Slc35b1, Actr2, H3c3, Znrf4, Ogt, Mcl1, Atox1, Clk1, Kdelr3, Ddit4, Gpd2, Rpl39l, Max, Apoc1, Uba2, Ergic3, Ptp4a1, Laptm5, Acp6, Syngr1, Cox6a1, Sem1,
Eif4e2, Ndufb11, Uba3, Prpf8, Ppib, Zic3, Eif2d, Mif4gd, RPS4XP3, Rbx1, Rnf138, Psmb5, Tpp1, Sptlc2, Ldhb, Nop56, Acadm, Timm13, Sgk1, Get3, Sptbn1, Ss18, Polr2f, Ube2l3, Srsf5,
Spats2, Utf1, Efna3, Birc5, Cyc1, Psmc2, Usp5, Zfp42, Tbx3, Gtpbp4, Etfb, Cxxc1, Gps1, Smc4, Septin7, Laptm4a, Gsk3a, Prc1, Srp14, Morf4l2, Bmp4, Gnl3, Kpna2, Eif2b2, Tmod3,
Mcm3ap, Dpm1, Ndufb9

Down-regulated or lower (172):
Aars1, Abce1, Acta2, Actb, Actg1, Actg2, Anxa1, Anxa2, Apoe, Arhgdia, Atp5f1c, Atp5f1e, Atp5mk, Bex1, Bex4, Bzw2, Cacybp, Ccn2, Cd24a, Cdc37, Cdc42se2, Cdt1, Cfl1, Chchd10, Ckb,
Cog6, Cox7b, Cox7c, Csrp2, Ctsd, Dctpp1, Dmtn, Dpy30, Dscaml1, Dstn, Eef1a1, Eif3d, Eif4ebp1, Emc8, Esd, Fkbp4, Fkbp8, Gapdh, Gnas, Gng5, Grk6, H2ac6, H2af-ps2, H3f3a, Hdgf,
Hk1, Hmgn1, Hsp90aa1, Hsp90ab1, Hspe1, Igf2, Igf2bp1, Itgb1, Itpk1, Jund, Krt18, Krt8, Ldha, Lefty1, Lgals1, Lsm4, Marcksl1, Mcm5, Mest, Mrpl24, Myh3, Myl12a, Myl12b, Ndufa7, Ndufb7,
Ndufs6, Nhp2, Nop10, Nt5dc2, Nucleolin, Nudt21, Nutf2, Ogfr, Pabpn1, Pald1, Pawr, Pfkl, Pfn1, Pgk1, Pgls, Phgdh, Pim1, Pkm, Plp2, Polr2k, Ppia, Ppid, Ppp2r1a, Ppp2r5c, Prdx6,
Psat1, Psma4, Psmd7, Psme3, Ptges3, Pmp22, Rab8a, Rack1, Raly, Ranbp1, Rbm3, Rbpms, Rnps1, Rpl10, Rpl13, Rpl19, Rpl23a, Rpl28, Rpl34, Rpl37a, Rpl41, Rpl5, Rpl6, Rpl8, Rplp0,
Rplp1, Rps10, Rps19, Rps2, Rps23, Rps24, Rps26, Rps27l, Rps28, Rps3, Rps5, Rps6, Rps7, S100a11, Set, Sgip1, Slc25a4, Snrpe, Snrpg, Sprr1b, Sugt1, Sumo3, Syce2, Taf10, Tagln,
Tfdp1, Tkt, Tmsb10, Tmsb4x, Tpi1, Tpm4, Tpt1, Traf5, Tuba1a, Tuba1b, Tuba1c, U2af1, U2af2, Ubb, Ube2n, Utp4, Vars1, Vps29, Wdr1, Xpo7, Ybx1, Ybx3

Set: SRF MUT MOUSE GSE1948 CREEDSID GENE 1397
Study: GSE1948
